GSE241036_0_v_2_ethanol_mouse
Mus musculus (genes given as human orthologs), Harmonizome dataset RummaGEO Drug Perturbation Signatures

liver cells wt vs liver cells smsrko (RummaGEO, )

Study: GSE241036
Link: https://rummageo.com/term-search?q=GSE241036
Set type: drug perturbation
Association: gene-drug perturbation associations by differential expression of gene following drug perturbation
Measurement: gene expression by RNA-seq

Increased expression (3):
- GREM1 (gremlin 1, DAN family BMP antagonist)
- HSD17B3 (hydroxysteroid 17-beta dehydrogenase 3)
- KCNN2 (potassium calcium-activated channel subfamily N member 2)

Decreased expression (8):
EPS8L1 ARSB ADCY1 GBE1 EXOC4 AEN TRAF3 TBC1D31
